Gene set: DCST2
Species: Homo sapiens
Database: Harmonizome dataset LINCS L1000 CMAP CRISPR Knockout Consensus Signatures
Description: DC-STAMP domain containing 2 (NCBI Entrez Gene Database, 127579)
Link: https://ncbi.nlm.nih.gov/gene/127579
Set type: gene perturbation
Association: gene-gene associations by differential expression of gene A following perturbation of gene B
Measurement: gene expression by L1000 assay

Increased expression (250):
COPS7A, SPRED2, DNAJA3, IFI44L, XIC, IFIT1, BST2, FABP7, ISG15, HERC6, IFIT3, TFPI, GPX1, FIS1, IFI44, GPX3, HSPB1, TNFSF10, TNC, IFI6, EIF5A, OAS2, FOLR1, IFI16, MX2,
RFTN1, CHI3L2, TPM4, HERC5, RETREG1, SELL, EPAS1, MLF2, APOBEC3B, CXCL14, TRIP6, C1R, MX1, RNF167, IFI35, HLA-B, CD59, IFITM1, PDIA3, RSAD2, CXCL13, H1-0, BAMBI, PRMT1, GNAS,
CXCL12, LGALS3BP, LY6E, FOXG1, SP110, XAF1, PADI2, C1RL, APOBEC3G, ALDOA, MYO1C, NDRG2, ATN1, NPY, BEX3, TMEM45A, CRYAB, PHB2, TNFAIP6, PDE8B, SMC1A, AIM2, LOXL2, TRIM14, IFRD2,
PNMA2, AK4, GANAB, GRAMD2B, ASCL1, LST1, HOXC10, RAD23A, HLA-A, MT1M, PSMB8, ARG1, IL6ST, RFC2, KLF9, IFIT2, MYBPC1, ARPC1B, CD74, F3, ERGIC2, UBE2L6, NNMT, GFRA1, LAPTM4B,
PON3, TNFAIP3, NRN1, BANF1, LRRC17, RIPOR2, NUCB1, PSMB9, BFAR, DRAM1, CRK, RCAN1, PDLIM2, IFIT5, NIBAN1, PDAP1, CPVL, TNNC1, SHFL, CDC20, LCP1, IFIH1, RBM34, HEY1, TRIM22,
GAMT, ALDH3B2, MMP7, TAF10, CTSK, DIRAS3, GPNMB, MEF2C, BTN3A2, IRF7, IFITM3, ALDH6A1, YIPF6, DDX60, ITGB3, SUCLG2, IRF8, TPI1, PEX5, TMED9, FAM107A, C1S, PKM, AQP3, GPC3,
OAS1, SLC43A3, EMX2, DENND2B, DKK3, MRPS12, RGL1, CAPNS1, KLHDC3, CGA, M6PR, LTB, PCLO, IDO1, HACD1, NRGN, IGSF3, WEE1, HNMT, CLCA2, LAMP3, VIPR1, WDR1, ZBTB38, AP1S1,
MT1F, TFAP2C, CA2, SIRT3, CNP, MT1X, IFI27, PRKAR2B, PEA15, BAX, PRKD3, AZGP1, L1CAM, EIF3I, WIF1, UGT2B28, IRX5, TNIP1, CLC, ANXA6, SPINK2, HLA-C, SERPIND1, LSM4, LOX,
GATM, FCMR, APOC2, SMARCD2, IGFBP2, EHHADH, YWHAE, NTRK2, CD164, CNN2, PRSS8, PPP1R3C, CAPG, PIH1D1, SDC2, PLPBP, EXOSC5, HLA-E, PLAAT4, FSD1, PHC1, FKBP10, GNAI2, BET1, NCKIPSD,
CCDC47, FOS, LRRC23, SV2A, GCC2, MT1E, FOXC1, OLFML2A, ENPP1, ZFP36L1, USP18, EIF1AX, NOP2, ACP5, PAH, SLC25A12, PITX3, SOSTDC1, LAPTM5, WASHC4, LIMCH1, U2AF1, KDELR1, FCN3, BMP2

Decreased expression (248):
RPS4Y1, EIF1AY, WDR7, CHAC1, KDM5D, OLFM4, HS2ST1, REG1A, ALDH1A1, PTGER4, GREM1, COL15A1, TFF3, NID2, GPX2, CFD, ADO, GATA6, AKR1C3, GALC, GCNT3, VEGFA, COL5A2, DDX3Y, SPINK1,
RARRES1, BMP4, RGCC, GLA, LGR5, PCP4, FABP5, PCSK5, METRN, FBLN1, XK, CYP1B1, GJA1, S100A8, IRS1, MYRF, KRT19, MRPS30, PIR, HSPA6, COL14A1, ACTG2, CEACAM5, SERINC5, PTGS2,
USP9Y, SRGN, ARL4A, MATN2, MYO1D, PPP3CA, SLC12A2, HSPA1A, TMSB15A, VIL1, S100A14, MYB, PKP2, MXRA5, CXCL5, RTN1, EPCAM, CXADR, LCN2, HEPH, CD93, DKK1, CDH1, CSTA, MEX3C,
REG3A, ARHGEF40, LGR4, S100A9, CDH17, ECT2, CNN1, PDZRN3, JMJD1C, MAGEA3, REG1B, ANXA1, TACSTD2, HMGCS1, TMPRSS4, MPDZ, ID2, CCN2, TPSAB1, ISYNA1, FERMT1, MMP12, MUC4, CDK5RAP3, ZNF423,
CCL13, CALML4, GAS6, EFEMP1, GSE1, G0S2, HSPG2, POSTN, INHBA, MECOM, ABCC1, DDAH1, REC8, KIAA0930, RAMP1, PPARG, DEFA5, RAPGEF5, ELOVL5, CXCL1, CRY1, SEL1L, AGR2, NARS1, TMEM131,
AEBP1, MARCHF8, ODC1, PYCARD, IL1R2, DUSP10, ASPN, SAP30, DIP2C, GRB7, TM4SF1, THSD7A, RCAN2, MYCN, ROCK1, PXN, AHNAK2, CPT1A, RELN, ZDHHC11, LTBP2, TXNL1, LEF1, ACTA2, MNDA,
PLXNA1, AP5M1, LAMB1, UVRAG, SFRP4, MYO1B, TM4SF20, NELL2, EPB41L3, MYH11, OSR2, HMGB3, KLHDC2, CST1, PLN, CRIP1, NECTIN3, TFF1, HSPA2, CCNJ, IPO13, ALDH3A1, SELENBP1, HMGN3, RCOR1,
CDCA4, CD55, ACAA2, AOC3, PTGER2, KLK11, ASS1, USP3, S100A10, TMC5, MBOAT2, F2RL1, KCTD12, PAPSS1, MUC2, ITGAM, FGL2, ELF3, CCL11, AGTPBP1, LYZ, RHOBTB1, MUC13, CDH5, TXN,
PROM1, CXCL8, DROSHA, RRS1, AKR1B10, LGALS4, SLC38A6, SULF1, NOTCH2NLA, PELI2, MISP, AGAP1, DMXL2, ATP9B, NCOA2, ZFP36L2, AGPAT5, HIP1R, WT1, PRSS3, STK10, FILIP1L, OPN3, STC1, NFE2L3,
NCF2, ANGPT2, ADARB1, LSM5, ATP8B1, PTBP2, TARS1, MMP1, TUBA1A, FCGBP, GULP1, TOB1, TMEM135, APOLD1, PRR15L, SNAI2, STAB1, EFHD2, SLC36A1, DMXL1, HIC2, UBAP2, TUBB6
